Set: Down-regulated Proteins In Cerebrospinal Fluid Of 8 Wk R6/2 Mice PXD004973
Species: Homo sapiens
Database: Enrichr library HDSigDB Human 2021
Set type: gene signatures collected for Huntington's disease research
Resource: https://www.hdinhd.org/

Genes (453):
ABAT, ACADSB, ACOT13, ACOT7, ACTG1, ACTL6B, ADAM22, ADAP1, ADD1, AHCYL1, ALDH1L1, ALDH1L2, ALDH5A1, ALYREF, ANK2, ANP32E, AP1B1, AP2A1, AP2B1, AP2M1, AP2S1, AP3D1, APEX1, API5, ARHGAP1,
ARPC5L, ASRGL1, ATP5IF1, ATP6V0A1, ATP6V1A, ATP6V1D, ATP6V1E1, ATP6V1E2, ATP6V1H, BIN1, BIN2, BSN, C1QBP, CA8, CADPS, CADPS2, CAMK2B, CAMK2D, CAMK4, CAPZA2, CBR4, CBX3, CCT7, CFDP1, CHN2,
CIRBP, CISD3, CKB, CKMT1A, CKMT1B, CLTA, CLTB, CNBP, CNP, CNRIP1, COPS5, COPS6, COQ9, CORO1A, CPLX2, CPSF6, CRAT, CRYZ, CUL3, CUL4B, CYFIP1, CYFIP2, DBNL, DCPS, DCTN2,
DDAH1, DDB1, DDX1, DDX17, DDX39A, DDX39B, DDX5, DDX6, DEK, DHX15, DHX9, DLD, DLG2, DLG3, DLST, DMXL2, DNAJB6, DNAJC5, DNM1L, DNM2, DNM3, DPP10, DPYSL4, DPYSL5, DRAP1,
DYNC1H1, ECHS1, ECI1, EEF1B2, EEF1G, EFHD1, EFHD2, EFTUD2, EIF3M, EIF4A1, ELAVL1, ELAVL3, ENO1, EPB41L1, ERH, ERP29, EWSR1, FARP1, FARSA, FARSB, FEN1, FH, FKBP4, FUBP3, FUS,
FXN, FYN, GAD2, GAS7, GDI1, GET3, GFAP, GK2, GLS, GMPS, GNAO1, GNB5, GPAM, GPHN, GPM6B, GPRIN1, GSK3A, GTF2I, GZMM, H1-0, H1-2, H1-3, H1-4, H1-5, H1-6,
H2AC12, H2AC4, H2AC7, H2AC8, H2AJ, H2AZ1, H2AZ2, H2BC10, H2BC11, H2BC13, H2BC18, H2BC21, H2BC4, H2BC5, H2BC6, H2BC7, H2BC8, H3-3A, H3-5, H3C13, H3C14, H3C15, H4C1, H4C11, H4C12,
H4C13, H4C14, H4C15, H4C16, H4C2, H4C3, H4C4, H4C5, H4C6, H4C8, H4C9, HCFC1, HMGB2, HMGB3, HMGCL, HMGN2, HNRNPA0, HNRNPA1, HNRNPA1L2, HNRNPA1L3, HNRNPAB, HNRNPDL, HNRNPH1, HNRNPH3, HNRNPL,
HNRNPLL, HNRNPM, HNRNPR, HNRNPU, HNRNPUL2, HPCAL4, HSD17B10, HSP90AA1, HSP90AA4P, HSP90AB1, HSP90AB3P, HSPA1L, HSPA2, HSPA4L, HSPA8, HSPD1, IDH3B, IDH3G, ILF3, IQSEC1, IQSEC2, ITSN1, IVD, KHDRBS1, KHDRBS2,
KHDRBS3, KHSRP, KIF21A, KIF2A, LCK, LIN7A, LSM2, LUC7L2, LXN, MACF1, MAP1B, MAP6, MAPK1, MAPRE2, MAPRE3, MAPT, MATR3, MDH2, MECR, MEF2A, MEF2C, MEF2D, MIX23, MPP2, MSI2,
MT-CO2, MYH10, MYH14, NAPG, NASP, NCKAP1, NCKAP1L, NDRG4, NDUFAB1, NFIA, NFIB, NFIC, NFIX, NFU1, NIPSNAP1, NIPSNAP2, NLGN2, NLGN3, NONO, NOVA1, NOVA2, NPM1, NUCLEOLIN, NUDT3, OGDHL,
OXR1, PABPC1, PABPC3, PABPC4, PABPC5, PABPN1, PACSIN1, PAK1, PATJ, PC, PCBP1, PCBP2, PCBP3, PCYT2, PDCD6, PDHA1, PDHA2, PDHB, PDS5B, PDXP, PFDN4, PFDN6, PFKP, PFN2, PHYHIP,
PICALM, PITPNA, PITPNB, PLCXD3, PLRG1, PLVAP, PPA2, PPIB, PPP3CA, PPP3CC, PRDX3, PRKAR1A, PRMT1, PRMT8, PRPF19, PSD3, PSIP1, PSMD3, PSPC1, PTBP2, PURA, PURB, PURG, RAB11B, RAB3A,
RAB3B, RAB3C, RAB3D, RALY, RAP1GDS1, RBBP4, RBBP7, RBM14, RBM14-RBM4, RBM3, RBMX, RCC2, RGS6, RGS7, RPL19, RPLP1, RPLP2, RPS3A, RPS6KA1, RPS6KA2, RPS6KA3, RTCB, RTRAF, SAFB, SAFB2,
SAR1A, SAR1B, SCRN1, SEPTIN3, SEPTIN4, SET, SETSIP, SF1, SF3A2, SF3B1, SF3B2, SFPQ, SH3GL1, SH3GL2, SH3GL3, SH3GLB1, SH3GLB2, SLC32A1, SLC6A5, SMARCC1, SMARCC2, SNAP23, SNAP25, SNAP91, SNCB,
SNRPA1, SNRPB, SNRPD1, SNRPD2, SNRPD3, SNRPF, SNRPN, SNURF, SNX27, SPACDR, SPTBN1, SPTBN2, SPTBN4, SRC, SRCIN1, SRRM1, SRSF1, SRSF11, SRSF2, SRSF3, SRSF4, SRSF6, SSB, ST13, ST13P4,
ST13P5, STK24, STK25, STK26, STRBP, STX1B, STX2, SV2A, SYN1, SYN2, SYN3, SYNCRIP, SYNGR1, SYNJ1, SYP, SYT1, SYT5, TARDBP, TECR, TFG, TMPO, TOM1L2, TPD52, TPPP, TRIM2,
TRIM28, TSC22D1, TSC22D2, TSC22D3, TST, TUBA1A, TUBA1B, TUBA3C, TUBA3D, TUBB2A, TUBB4A, TUBB4B, TUFM, TXN2, U2AF2, UQCC2, VAMP1, VAMP2, VAMP3, VPS35, VSNL1, WBP2, YES1, YTHDF1, YTHDF2,
YTHDF3, YWHAE, YWHAZ
